# CXCR4

Organism: Homo sapiens
Source: Harmonizome dataset LINCS L1000 CMAP CRISPR Knockout Consensus Signatures
Set type: gene perturbation
Association: gene-gene associations by differential expression of gene A following perturbation of gene B
Measurement: gene expression by L1000 assay

chemokine (C-X-C motif) receptor 4. This gene encodes a CXC chemokine receptor specific for stromal cell-derived factor-1. The protein has 7 transmembrane regions and is located on the cell surface. It acts with the CD4 protein to support HIV entry into cells and is also highly expressed in breast cancer cells. Mutations in this gene have been associated with WHIM (warts, hypogammaglobulinemia, infections, and myelokathexis) syndrome. Alternate transcriptional splice variants, encoding different isoforms, have been characterized. [provided by RefSeq, Jul 2008] (NCBI Entrez Gene Database, 7852)

Increased expression (244):
LCN2, OLFM4, SLC4A4, LTF, PPP1R3C, RGS4, GATA2, ZDHHC6, DNMT3A, DLK1, GJA1, ANPEP, CXCL1, TCN1, NPTX2, GATM, BAMBI, PITX3, ASRGL1, P3H2, ELANE, TFAP2C, GUCY2C, PXDN, SNCA,
CSTA, FBN2, PI3, ANO10, REG1A, RPS4Y1, NTS, AQP3, ALDH1A1, LGALS1, ACP3, SVIL, SFRP1, CDH2, TPM2, SRGN, MEIS2, CRISP3, EEF1A2, PLAT, ALOX5, MAP7, ADGRL2, PDZK1IP1, TPK1,
MSMB, PDGFA, COL6A2, DCXR, IDH2, LXN, ANXA2, CXCR4, CXCL6, CXCL8, MDK, GPD1L, PDZRN3, MGAM, GAPDH, CPA3, NEBL, TMEM47, TMSB15A, GOLM1, CAMP, EMP3, PSAT1, GREB1, CETN2,
NREP, COL5A2, CLDN10, MYBPC1, AKR1B1, DHRS2, H1-2, GRB7, GALC, TSPAN8, TCEA1, CDKN2C, CLEC11A, H1-10, SPOCK1, PTP4A1, SLC27A3, SIRPA, AZU1, PRUNE2, RNF144A, TUBA1A, RPS6KA2, TP53I3, MBOAT7,
CCNF, MAL, OGN, SLC47A1, DPP4, NME4, SSPN, FABP6, NETO2, PDLIM4, CNN3, DEFA4, CXCL5, SPARC, PIP5K1B, SLC6A8, LYZ, BAX, TMEM38B, ARID4A, DEPTOR, VCAN, TMC5, LOXL2, CCL20,
TSPAN1, NNMT, WLS, PCSK5, GAS1, ARMCX1, GCNT3, EDN3, CRYM, CIB1, SGK1, WFDC1, PRAME, MORC4, GAL, TMX4, MDFIC, CCK, NPY, WNT5A, FAR2, BICC1, TPSAB1, NEAT1, CSGALNACT1,
PON2, CASP10, CEP15, CIAPIN1, PIN1, EMX2, GOLT1B, SERPINE2, SLC1A1, XIC, CALML5, PSD3, NOTCH2NLA, PARM1, ADD3, ALDH1A2, KLK10, CACNA1D, PLSCR4, ARHGAP32, NUP85, PDZD8, NMU, CADPS2, REG1B,
FABP7, PRKCA, GULP1, FAM171A1, OCRL, EVI2A, CCNB2, AGTR1, SMPX, ISG15, TMEM135, EPAS1, KLK8, PDE4B, AKR1C3, ABLIM1, GPRASP1, KLF6, SLC44A4, GNAQ, COL15A1, SLC16A5, S100A12, KRT7, QPRT,
PLEKHA5, SCD, BHLHE41, S100A7, PLP1, RGS10, FAM111A, PTPRG, TNFAIP6, FGFR1, SRD5A1, PAEP, GPX1, COQ9, C14orf132, DUOX2, MS4A3, FASN, RFNG, LACTB2, DGKZ, CALR, GYG1, TCIM, PGAP3,
CBFB, NR2F1, WASHC4, WWC1, TCEAL2, UPP1, TADA2A, STXBP6, REG3A, FDXR, CAST, NQO1, FGFR3, POLE2, ASNS, STOM, PNMA2, PEX11A, ADRA2A

Decreased expression (233):
CLU HSPA1A CD163 CXCL10 DSP IFI27 IFITM1 SYNGR3 EFHD1 MAFB TMEM176B TSPAN7 IFI44L FTH1 GPX3 C1QA IFIH1 SFTPB CXCL9 AKR1C2 RBPJ SELENOP BTG1 DUSP5 IFIT1
CLEC3B TIMP3 SOCS2 IRF7 POLG2 CD14 GBP1 FABP4 GLUL IFI30 TOX3 IL7R GNAS SERPING1 BRD2 DEGS1 VAMP8 KRT19 GPX2 EIF5B CCL19 SIRT3 WARS1 ZBED2 ADH1B
ZKSCAN1 C1QB TPD52 INSM1 ACKR1 NVL RBM47 IDO1 SCGB2A2 REEP1 MX1 CA12 ADGRF5 LAMB3 ZBTB38 LAMP3 RGS16 CDV3 GEM OASL AREG FIS1 MMP9 SNX11 CXCL11
G0S2 AKR1C1 THOC2 TM9SF3 OAS2 IFIT3 DSE PLPPR1 CXCL13 S100A9 MAN2A1 ZBTB18 ETS1 SOX9 CFH CRK S100A8 AMOTL2 LCP1 USP18 HP KYNU COMP CXCL14 DHRS1
S100P SPP2 AKAP8L SSX1 PPA1 GADD45A LDHA IFI6 TAP1 IL2RB SERPINA1 DNAJA1 RETREG2 VWF ATP1A2 ID1 CLDN4 COX7A1 FRYL SLIT2 PRDX1 CD81 AKR1B10 VAV3 BRD4
ATF3 DYNLL1 CES1 SAT1 CYP27B1 KIF3B MNAT1 SQLE PLN ARAP2 SLBP CPS1 NIPSNAP2 IGF2BP3 IER5 FOXG1 SLC39A8 EIF1AY ALDH3A1 ACKR3 AIM2 OXTR SUCLG2 ZNHIT1 VSIG4
HNMT ATP9A ATP7A HACD3 PTP4A2 TNFAIP3 AKAP12 SFTPA2 EBI3 CYP4A11 AGT CDO1 DIO1 CTNND1 ESF1 NFKBIA DNASE1L3 ABAT HMGN3 CCL21 RFTN1 STAB1 ATP8A1 NOTCH1 NRN1
SOWAHC LGALS3BP CCL8 CEACAM6 EPS8 ALDH8A1 HPR CCR7 ABHD6 ACOT13 LIPG MAGEH1 CCN5 CGA F12 PLIN1 HBB HIP1 RIGI MELK POU2AF1 SIX1 CLIC3 FGA SCAF11
PPIG TNFRSF21 EFNA1 PUM1 PTPN2 TBC1D8 ANO1 CHI3L2 MS4A1 TALDO1 PHACTR2 SERTAD2 SLC1A3 PIEZO2 ZNF281 TIMM13 TXLNA GSE1 CFD STX6 MYOT CTR9 RNF34 KLRK1 DMAC2L
SLC22A1 SUSD6 RARRES1 SIK1 CD8A NT5C3A CCDC86 AHR

Link: https://ncbi.nlm.nih.gov/gene/7852
